BRD-K01951210
Homo sapiens, Harmonizome dataset LINCS L1000 CMAP Chemical Perturbation Consensus Signatures

Set type: small molecule perturbation
Association: gene-small molecule associations by differential expression of gene following small molecule perturbation
Measurement: gene expression by L1000 assay

Increased expression (283):
EPHB4, ANO2, RPS2, IL18BP, MC4R, RACK1, NPHS1, ZBTB24, QPCTL, KCND1, HTR1D, CNMD, ADM2, APEH, RPL37, PRSS50, GPR143, HTR1A, CD320, FN3K, FOXD3, CLDN11, PPP1R16B, SPTBN5, POU2F1,
SHMT1, SLC22A6, VWA7, NACA, CLDN6, BTBD18, USP19, TNN, RPL23AP32, DISC1, OR11A1, NECTIN1, NME1, TYRP1, CLN6, RPS29, OXCT2, SOD3, CNDP2, HNRNPD, APOM, TNFSF11, NF2, ADAM11, WDR4,
SLC25A6, RPL31, SLC25A42, AMBP, PAH, KL, KCNJ9, SLC5A2, GTF3C5, NOP14, H4C1, NRL, PABPC3, MCF2, EMX1, GHSR, DPPA4, ITSN1, WNT10B, ACVRL1, SLC22A8, B3GNT4, DNAAF8, COL17A1, CHD7,
ATF5, FTO, KIFC3, MAPK4, LLPH, ACTL7A, KIR2DS4, LHX1, CHMP6, BTF3, RGS12, MFNG, BHMT2, SKIL, PVT1, HIC1, OPRD1, CGB3, NCDN, POU5F1P3, AURKB, MRPS2, SLC68A1, TRIP10, RGR,
OR3A3, HROB, AGRN, PPY2P, GTSE1, MAP4K1, GFRA3, IMPDH2, ASPHD1, SLC47A1, ATIC, CCIN, TAF6L, LYZL6, PHLDA3, LCN1, FZD9, PCDHGA9, FOXC2, TLL2, NEUROG1, OR2F1, MC1R, SLC75A1, CEACAM3,
TCF25, AFP, BCAP31, INCENP, TBL1Y, C3orf36, NRIP2, SERPINF2, PRRG2, NEUROD2, BEST1, SAP30L-AS1, OSBPL7, PDZK1, HNRNPAB, KANSL3, SFN, ACAA2, RPLP1, EFNA2, IDH3G, EOGT, NMRK2, KCNJ10, ABCC2,
KCNMB3, NUP188, ALG3, PIK3CD, RPS20, ATP5F1D, HAL, GLP2R, MMP24, FNDC8, HCG9, CRX, GYG2, AQP7, ALPL, CD70, SLC9A8, CNTN6, GNB3, HOXB1, GRTP1, MAP2K7, PROC, TRAPPC10, LHX2,
CIAPIN1, PHF24, NR5A1, FBXO24, ANXA5, NDE1, HNF1B, TNK1, BAAT, ACR, PTGER1, RLBP1, PFAS, RHOBTB2, H1-1, CHRM4, HNRNPU, POU5F1B, RPL13P5, PA2G4, TRAM2, RPS14, PSME3, TCF15, PRR34,
RAB17, FBXW10B, TRIP13, SPOCK2, FOXB1, NPBWR2, C6orf47, VHL, BAIAP2, ZNF208, PITPNM3, LIPE, HEYL, MLANA, LHX5, NPFFR1, GABRB3, ABCB4, TNS4, SGSM2, MMP17, TRPM1, GRID2, NECAB3, IVL,
DKC1, CCDC57, ATXN3L, ALDH4A1, DKK4, GJA3, FUT6, DDX4, XRCC5, TUBB4B, FAM222B, NAGPA, PHLDB1, GLYAT, PORCN, SERPINB9, MGLL, CHAD, NPHS2, DEPDC5, ADPRH, FAM193A, TOMM34, IL13, EXTL1,
SLC66A2, GRIN2D, TPSD1, TRMT61A, C2orf72, HAPLN2, POMT2, ENTPD6, JAK3, RELN, TGFBRAP1, PLEKHA4, FAM110D, TSKS, SRM, CRLF2, PRKX, HKDC1, PCDHA10, KCNAB3, CORO7, ARIH2, SERPINA7, KLHDC4, ALDH8A1,
AFM, CUBN, TP53TG1, MRPS27, POU3F3, RANBP3, EVX1, FOXH1

Decreased expression (200):
RPS15A GLRX ENOX2 UNC5C EIF4EBP1 RPS21 POLR1F TMCO1 PHOX2B SPATA6L HAND1 COL1A2 CRELD1 SETMAR CCDC15 TCEAL9 EDEM3 CWC25 RAMP1 TLR5 MSTN SNAPC1 DRC9 EXD2 LOC100130331
CDH11 FAM32A NUP205 TMOD1 CDK1 SAP30 VEGFA NECAP1 HPGDS MAP1A ARHGAP26 PRKAG2 HDAC2 NLRP3 NUCB2 RGS4 SNX2 DDR2 DTWD1 ALOX5AP PYCR1 ECM2 BIN2 DOP1B C1orf105
PRSS12 RSBN1 NR0B1 INTS12 MLF1 KCNN3 CDKL3 MTHFD2L NUMB CSF1 HOXD10 GSTM4 DCAF6 PDK1 PGRMC1 MBD4 TAF7 DEPP1 SULF1 RNF7 UAP1 DEPTOR S100A8 YJU2B IGSF6
TBXA2R ERO1A GAS6 SLC25A36 KIAA0586 HAND2-AS1 STAC RPS3A TCF4 LTF TP53BP2 LTBP1 LAT2 GEMIN8 SLC18A3 NDP RNF11 TINF2 SPINT2 RIMBP2 CIITA TMEM231 COMMD3 SPEG EEF1AKMT3
FAM163A WNT5A UBE2E1 PPP1CB SRPK3 SMARCD3 PNP BTN2A2 B3GALT2 COL3A1 PSMB3 FPGT KRT12 THAP1 ZNF614 SERP1 UBR2 BCL11A SLC1A1 CTBS TOM1L1 GPR183 KCTD20 CXCL3 OLFML3
BDKRB1 LY96 YPEL5 EXT2 HLA-DMB MGST3 P4HA1 BCKDHB MAN1A1 PACRG RPA2 CLEC11A JAG1 ZFP37 HSF2 SV2A KIN BAALC KAT8 IFT20 FPR1 HIPK3 POLR2C JMJD6 MTHFD2
FAM8A1 ADA DHRS7 KIFAP3 MPO WASF1 EMILIN1 SLN SIRT4 ATP1B1 UST THRA GSTA4 TRAF6 WRAP73 COPS4 DBR1 SNAPC3 POLB ZNF576 PDZRN3 DCTN3 TESMIN SH3BGR NGDN
NKX2-2 IFT27 CKS1B DPY19L2P2 LMOD1 TPST2 RANBP9 LINC00115 PPFIA4 SLC39A9 MYL12A ELAVL4 ZNF177 EFHC2 BEND5 STK38L BTN3A1 TREM1 COPB1 S100A9 MNDA LRRC1 PTS SERTAD2 VAMP4
